Organism: Homo sapiens
Source: Harmonizome dataset Carcinogenome Chemical Perturbation Carcinogenicity Signatures
Set type: small molecule perturbation
Association: gene-small molecule perturbation associations by differential expression of gene following small molecule perturbation
Measurement: gene expression by L1000 assay

Increased expression (15):
ZW10 HMOX1 TIPARP ABL1 SMIM40 GRWD1 DLK1 BMP4 EPB41L3 IFT25 EXOSC4 IER3 PPARG SPON2 DHRS7

Decreased expression (15):
PSMD10 IARS2 CDPF1 KRT7 ALDH7A1 HEATR1 HPS4 MORF4L2 KIF4A NLRP4 IFRD2 NTM ZMYM2 ANXA3 IGFBP7

Set: CRCGN015_MCF10A_48H:B17
beta-naphthoflavone 33.33 um perturbation at 48 h in MCF10A (Carcinogenome)
